JUN KO MOUSE GSE47898 CREEDSID GENE 3073
Mus musculus, Enrichr library TF Perturbations Followed by Expression

Study: GSE47898
Set type: genes differentially expressed after knockdown, knockout, mutation or overexpression of the named gene
Resource: http://www.ncbi.nlm.nih.gov/geo/

Up-regulated or higher (182):
Adcy8, Zp1, Islr2, C4b, Kcnn2, Adipoq, Mia2, Prop1, Alx4, Myo15b, Kcns1, Tmprss13, Postn, Inhbc, Exoc3l4, Pdlim2, Tll1, Prm2, Cd300ld, Etv1, Dbndd1, Drd3, Tnni2, Hormad2, Dpt,
Arhgef37, Hand2, Uqcc5, Pax4, Kdm4d, Nr4a1, Ccdc70, Tmc2, Kcnn3, Arrdc5, Pm20d1, Ptgfr, Tlr8, H4c8, Pcsk4, Dnph1, Noct, Creb3l4, Chad, Olfml2b, Epn3, Fstl1, Clec7a, Rad51b, Vasn,
Tmem72, Nppa, Lad1, Hcn1, Ddit4, Slamf8, Gas5, Higd1c, Comp, Scn1b, Agmo, Rasgef1b, Chgb, Chst13, Fam187b, Gprc5d, Tmem35a, Oxnad1, Ggt6, Gsg1, Shisa7, Ifitm10, Ndrg4, Cideb, Pla1a,
Arl8a, Lum, Prg4, Ccn2, Aldob, Ccl8, Sfn, Klk4, FAM183BP, Vit, Dhx37, Pdcd4, Thbs4, Grk5, Arpc3, Lcn8, RPS4XP3, Ltbp2, Dsc1, Igsf23, Hfe, Scgb3a2, Rarres2, Arrdc2, Lrrc66,
Ccdc40, Ephb1, Vcpkmt, Adcy10, Orm1, Hk1, Vsig4, Mid2, Nudt4, Angpt1, Lypd4, Mfap4, Slc37a2, Myl7, Fbxl21, Cfd, Atp6v0e2, Upp1, Cnmd, Proca1, Ocstamp, Camk2n2, Fam107a, Slc25a31, Slc17a7,
Dkk3, Drc2, Rab40b, Msrb1, Poln, Srd5a2, Top2a, Ankrd63, Lpar3, Ehbp1, Chd3, Ighg1, Rsph6a, Islr, Has1, H4c3, Rapgefl1, Cyp2e1, Pfn3, Riiad1, Il36g, Angptl7, Abcc3, Nedd1, Nln,
Btbd18, Ido1, Baiap3, Rasl10a, Egln3, MT2A, Mal, Slc27a3, Aqp4, Cdo1, Hamp, Smad2, Plekhh1, Apoa5, Fibin, Pla2g5, Elfn1, Mfap5, Pdap1, Myl4, Rsph14, Irgc, Arhgap26, Cnih3, Kif20a,
Sln, Stra8, Sprr1a, Eps8l1, Cilp, Myl1, Pygl

Down-regulated or lower (209):
Abcb4, Abcd2, Abhd1, Ackr3, Acot1, Acta1, Adprhl1, Afg2b, Ajuba, Alas2, Aldh1l2, Ampd2, Amph, Angptl4, Ankrd23, Ano4, Anp32a, Aqp7, Arg1, Asb4, Asb5, B3galt2, Bbs12, Bche, Bdnf,
Bex1, Bik, Bpgm, Btla, Cacna1s, Calhm5, Casq1, Cavin4, Ccdc146, Ccdc91, Ccl7, Ccn1, Ccnb1ip1, Cd44, Celsr1, Chic2, Chrnb3, Cish, Cnksr1, Cnn1, Comt, Cp, Cped1, Creld2, Csrp1,
Cth, Ctla4, Cubn, Cyp2r1, Cyth4, Dcaf17, Dct, Ddi1, Dennd4b, Dmd, Dmkn, Dnajb5, Dnajc27, Dync1li1, Dysf, Elovl7, En2, Ercc6, Fam110b, Fam13a, Fam216b, Fblim1, Fbp2, Fkbp3, Fn3krp,
Frem2, Fxyd3, Gadd45g, Gcnt7, Gnb3, Gpatch11, Gpr171, Grap, Gypa, H2bc6, Heg1, Helb, Hmgcs2, Hnmt, Hsp90b1, Hunk, Hypk, Ier5, Ifi209, Ifit1, Igfbp3, Inka2, Irak4, Itgb6, Itgb8,
Jpt1, Jpt2, Jun, Kdelr2, Klhl40, Klhl41, Klhl42, Kpna2, Krt19, Krt222, Krt7, Krt8, Lgals4, Lgi1, Lrrcc1, Ltb4r1, Map2k6, Gck, Ebf3, Mccc1, Meig1, Meox2, Mettl24, Mmp3, Moxd1,
Mr1, Ms4a10, Mss51, Mybpc2, Myh7, Myo1d, Myot, Ncf4, Nckap5, Nherf4, Nhlrc1, Ninl, Nme6, Nppb, Nrap, Nudt6, P4ha1, Pah, Parp16, Pcnx4, Pde4d, Pdia4, Pdk4, Pigf, Pheta2,
Pkdcc, Pou2af1, Ppbp, Ppwd1, Prdm9, Prxl2b, Psat1, Ptpre, Rad1, Rapgef4, Rasgrp3, Rassf9, Rbm34, Retsat, Rnf115, Rnf125, Rnf135, Rsad2, Rsbn1, Rspo1, SAA3P, Scn4b, Scube2, Sdf2l1, Serpinb2,
Spp1, Sh3rf2, Slc16a6, Slc18a2, Slc25a26, Slc25a34, Slc2a2, Slc38a4, Slc39a8, Slc43a1, Slc75a1, Slitrk4, Slmap, Smco1, Snapc1, Sorl1, Spsb4, Tagln, Tcta, Timd4, Tlr4, Tmem144, Tmem47, Tpm2, Trim16,
Tsr2, Twf2, Ube2l6, Ubqln3, Ucp3, Upk3b, Wdr5b, Zfyve26, Zkscan4
